Organism: Homo sapiens
Source: Enrichr library LINCS L1000 Chem Pert
Set type: genes differentially expressed after treatment with a drug or compound
Resource: https://clue.io/

Up-regulated or higher (37):
- ACTA2 (actin alpha 2, smooth muscle)
- ANKRD36B (ankyrin repeat domain 36B)
- BGN (biglycan)
- BHLHE41 (basic helix-loop-helix family member e41)
- CAPRIN2 (caprin family member 2)
- CD40 (CD40 molecule)
- CLDN10 (claudin 10)
- COQ8A (coenzyme Q8A)
- DEPP1 (DEPP autophagy regulator 1)
- EFEMP1 (EGF-like fibulin extracellular matrix protein 1)
- EFNA1 (ephrin A1)
- ERBB3 (erb-b2 receptor tyrosine kinase 3)
- F13A1 (coagulation factor XIII A chain)
- GOLGA8B (golgin A8 family member B)
- LYZ (lysozyme)
- MGP (matrix Gla protein)
- NMU (neuromedin U)
- NR4A2 (nuclear receptor subfamily 4 group A member 2)
- PAN2 (poly(A) specific ribonuclease subunit PAN2)
- PIK3C2B (phosphatidylinositol-4-phosphate 3-kinase catalytic subunit type 2 beta)
- RAPGEF5 (Rap guanine nucleotide exchange factor 5)
- RGS5 (regulator of G protein signaling 5)
- RNF128 (ring finger protein 128)
- SMCO4 (single-pass membrane protein with coiled-coil domains 4)
- SORL1 (sortilin related receptor 1)
- SPON2 (spondin 2)
- THBS2 (thrombospondin 2)
- TNFRSF21 (TNF receptor superfamily member 21)
- TNNT1 (troponin T1, slow skeletal type)
- TRAPPC6A (trafficking protein particle complex subunit 6A)
- VDAC1 (voltage dependent anion channel 1)
- VWF (von Willebrand factor)
- WDTC1 (WD and tetratricopeptide repeats 1)
- XIST (X inactive specific transcript)
- YBX3 (Y-box binding protein 3)
- ZBTB18 (zinc finger and BTB domain containing 18)
- ZFPM2 (zinc finger protein, FOG family member 2)

Down-regulated or lower (23):
- EMP3 (epithelial membrane protein 3 (MAM blood group))
- TGFBI (transforming growth factor beta induced)
- SESN1 (sestrin 1)
- NOSIP (nitric oxide synthase interacting protein)
- PRKCB (protein kinase C beta)
- DDIT4 (DNA damage inducible transcript 4)
- FADS1 (fatty acid desaturase 1)
- PIK3R1 (phosphoinositide-3-kinase regulatory subunit 1)
- CD44 (CD44 molecule (IN blood group))
- MMP1 (matrix metallopeptidase 1)
- RBPMS (RNA binding protein, mRNA processing factor)
- GATA3 (GATA binding protein 3)
- PMP22 (peripheral myelin protein 22)
- POSTN (periostin)
- IL6ST (interleukin 6 cytokine family signal transducer)
- PLOD2 (procollagen-lysine,2-oxoglutarate 5-dioxygenase 2)
- MMP12 (matrix metallopeptidase 12)
- TNC (tenascin C)
- RAB31 (RAB31, member RAS oncogene family)
- TIMP3 (TIMP metallopeptidase inhibitor 3)
- BNIP3 (BCL2 interacting protein 3)
- GAL (galanin and GMAP prepropeptide)
- REEP1 (receptor accessory protein 1)

Set: LJP006 PC3 24H-QL-X-138-0.12
